# Facs Hfscs Total Epidermal GSE76779 2

Organism: Mus musculus
Source: Enrichr library RNAseq Automatic GEO Signatures Mouse
Set type: genes differentially expressed between conditions of a GEO RNA-seq study

Up-regulated or higher (250):
Pik3r2, Rpl23a-ps3, Ap2a1, Epha2, Zc3h18, Ssbp4, Mfn2, Zscan25, Wnt7b, Alyref, Slc27a4, CAAA01147332.1, Hip1r, Kdm4a, Ubc, Golga2, Il17rc, Ppp6r1, Slc35e4, Maz, Grk6, Trpv4, Eif3b, Phc2, Atg9b,
Csk, Klhl26, Sf3b2, Gm10232, Arf5, Fyn, Kplce, Lce1b, Ccdc9b, Gsdma, Rps6ka4, Cldn3, Prkcsh, Gm13237, Krt8, Ap1g2, Gm13736, Rpl30-ps10, Cdc42bpg, U2af2, Prpf19, Epn3, Cdsn, Atf5, Pus1,
Eif4a-ps4, Epn1, Jund, Grwd1, Aamp, Tmed9, Hcn2, Trib3, Cnn3, Rbm19, Kifc1, Junb, Pkp3, Qsox1, Chmp4b, Acsbg1, Dmkn, Serpinh1, Igfbp2, Fbxw8, Eml2, Timp3, Rgl2, Lce1c, Flg,
Zfp777, Gm8741, Impdh1, Smg5, Dsg1a, Aacs, Cotl1, Dedd2, Plch2, Dvl1, Anxa11, Cnfn, Gm9797, Fhl1, Atf6b, Gm29216, Tubb2a, Dapk3, Cdc42ep1, Zfp740, Gm6158, Tjap1, Asprv1, Gm10146, Sbsn,
Myh14, Lypla2, Tinagl1, Aqp3, Vps37b, St14, Ldlrap1, Sema3f, Osbpl5, Arhgef2, Tuft1, Cebpa, GM11518, Pim1, Plscr3, Akt1s1, Rnf126, Rrs1, Als2cl, Gm10052, Psmd3, Lmna, Pacsin3, Dynll2, Pcbp4,
Sprr2h, Endou, Ncln, Tmem132a, Mgat4b, Gid8, Crct1, Bax, Syngr2, Ptk7, Fscn1, Slc39a7, Ehmt2, Sbf1, Vasp, Unc45a, Gm9762, Akt1, Ogfr, Krt78, Cdipt, Ehd1, Gga1, Arhgap22, Ppp1r15a,
Lce3d, Ddr1, Tnpo2, Gnb2, Htra1, Id3, Kifc3, Nherf1, Sdc1, Scand1, Hk1, Slc38a10, Lce1a1, Klf16, Itpkc, Epop, Lrfn4, Psmd2, Mid1ip1, Aph1a, Zc3h12a, Sh3tc2, Cebpb, Epb41l4b, Gatd3a,
Atp9a, Rbm42, Gsn, Sfn, Nrarp, Usp19, Igf2bp2, Amotl2, Limk2, Il36rn, Ddx21, Npm3, Zfp593, Lpin3, Ercc2, Map3k3, Sbno2, Upf1, Rhbdf1, Esrra, Shb, Tomm40, Man1b1, Urm1, Retreg3,
Strn4, Gm9531, Gm13461, Ap1b1, Dlx2, Hspa1b, Dctn1, Rab35, Gm26992, Vars1, Lce1l, Nectin2, Ier5l, Cnot12, Gm29397, Lsr, Lce1j, Gm15899, Foxo4, Gm4202, Scrib, Tmem259, Nbeal2, Lce1a2, Src,
Wdr6, Card10, Lonp1, Lypd3, Plekhg3, Sqstm1, Efnb1, Efna3, Krt80, Tmem79, Lce1f, Aen, Ube2m, Plk3, Ctbp1, Klc3, Atxn7l3, Gm5537, Gm9830, Tkt, Pdap1, Fxr2, Raly, Cttn, Pck2

Down-regulated or lower (250):
Vamp1, Ly96, Gm28466, Zfp60, Rimbp2, Gm5108, Fam229b, Gnai1, Ano4, Ccdc63, Vsnl1, Ubxn7, H2bc22, Reg2, AC182748.2, Dpysl2, Prxl2a, Gm28437, Zkscan2, Gnaz, Cpa6, Ifna16, Snx10, H2-Q10, Flrt3,
Gm4332, Cript, GM10720, Fbxo22, Gm6211, Gm44984, Cd24a, Prodh2, Zfp207, F830016B08Rik, Hrh2, Zfp451, Snx12, Gm2531, Gm5316, Snai2, Unc5c, Tbl1xr1, Entpd1, Ntrk3, Uggt2, Aqp4, Gm17132, Tmc4-ps, Nsun3,
GM10717, Mc1r, H2bc13, Cdkl5, GM10721, Zfp964, Gm18422, 7530428D23Rik, Neurl3, H2bc7, Tent5a, Vsx2, Orc3, Ndnf, Gm37515, Rag2, Anapc10, Ica1l, Lrrtm2, Epb42, Shoc2, Pot1b, Mcmdc2, Stxbp4, Itga4,
Sag, Pde4b, Amn1, Stfa3, Zfp87, Capns1, Rbm4b, Psg16, Senp7, Lrrc74b, Fgd4, Cdc14a, Cyp1b1, Rap2a, Zfp280d, Zc3h12c, Gm21769, Zfp266, Zfp644, Gm11225, Dmd, Rnf207, Dynlt1c, Ncf2, Mettl4,
GM21962, Cfap251, Omg, Calm2, Rbm12b1, Gm4034, Vps33b, Gm11969, Gm17083, Gm42578, Pdp2, Gm17906, H2-Q7, Ccr9, Agtpbp1, Atf1, Casp4, Cpne3, Kansl1l, Gm9299, Gm12820, Zfp940, Gm15789, Acsl4, Tsga10,
Mmachc, Zbtb20, Phxr4, Dtl, Npffr1, GM10718, Tmem243, Dhdh, Rabl3, Gm38356, Retreg1, Gpr183, Samtor, Ebf1, RP23-139E6.1, Gm14391, Qtman, Abi2, Paics, Slc72a1, Sostdc1, Alg11, Gm8186, Snap23, Gm42785,
GM10800, Gm45038, Mycbp, Gm42669, Cln5, GM10801, Dipk1a, Rnf170, Prss48, Gm8203, Gm4294, RP23-145I16.3, Gm17131, Abcb7, Gm15374, Abhd18, RP23-79K4.4, GM10722, Zfp969, Pou3f3, Lancl2, Gm11652, Alg6, Gm42927, Fam217a,
B3galt2, Zfp81, Klhl20, Comt, Dusp23, Ctcfl, Il7, Tmem230, 5730480H06Rik, H2-M2, Fndc5, Medag, Kcnj13, Megf11, Gm17137, Gpnmb, Gm16223, GM10719, Drd1, Nsdhl, Slc35a3, Gm42857, B2m, Gm19085, Skp2,
Rap1a, Casp8, Cd300a, Apoc4, Mmp16, Mblac2, Zfp871, Glud1, Tmem39a, Skint1, Rmi1, Ebag9, Snhg11, Gm17976, Slc39a10, Uprt, Gm18301, 1700034J05Rik, Cd40, Mterf3, AW822252, Stag1, Ifitm3, Mtrnr2l7, Gm27006,
Zfp719, Ferry3, Cbr4, Grm5, Pik3r5, Rps13-ps1, Klhl9, Gm9845, Hs2st1, Gla, Evi2, Acss3, Col10a1, Gm12112, Phykpl, Eogt, Clca3a2, Unc5d, Zfp780b, Gm13167, Tbxas1, Trappc2b, Ccnt1, GM15662, H2-Q5

Study: GSE76779
